Set: TBC1D7
Species: Homo sapiens
Database: Harmonizome dataset LINCS L1000 CMAP CRISPR Knockout Consensus Signatures
Description: TBC1 domain family, member 7. This gene encodes a member of the TBC-domain containing protein family. The encoded protein functions as a subunit of the tuberous sclerosis TSC1-TSC2 complex which plays a role in the regulation of cellular growth and differentiation. Mutations in this gene have been associated with autosomal recessive megalencephaly. Alternative splicing results in multiple transcript variants. [provided by RefSeq, Dec 2013] (NCBI Entrez Gene Database, 51256)
Link: https://ncbi.nlm.nih.gov/gene/51256
Set type: gene perturbation
Association: gene-gene associations by differential expression of gene A following perturbation of gene B
Measurement: gene expression by L1000 assay

Increased expression (249):
DNMT3A, ZDHHC6, KRT14, HSPA1A, KRT17, CXCL1, CEACAM6, RFTN1, IRS2, MX1, CXCL5, AIM2, FABP4, TICAM1, CSRP2, PXDN, TNFAIP2, IFI27, INHBA, CXCL8, CYB5R2, SERPINB2, HEATR1, FN1, HSPH1,
IL1RN, SPRR1B, IFI44L, CEACAM1, MAGEA3, LAMC2, CNN3, CXCL14, XAF1, RRAGD, S100A12, MFAP2, PON3, MYO1B, JMJD6, DAPK1, MET, KRT7, PLK2, ABLIM1, FNDC3B, MTUS1, DDX21, CAV1, TRIP6,
CCNA2, ASS1, LYPD3, OAS3, PLAAT3, COL1A1, PLIN2, FSTL1, CITED2, SLPI, RSAD2, ZFAND5, IKZF1, VPS37B, FOXO1, MALL, HSP90AA1, MCOLN1, IFI44, TFPI2, DNAJA1, AKR1B1, CRYAB, ISG20, IFIT3,
HSPB8, RND3, LY6D, UPP1, GSDME, AEBP1, MCM2, LGALS3BP, ZNF281, SERPINB9, TNFSF10, RSRC2, EGR1, TCF7L2, ECM1, LAMB3, PKD1P1, POSTN, CDA, MVP, CRABP2, PIP, HPGD, NPIPA1, SLC7A7,
KRT16, KRT6A, AKAP12, ATF7IP, CTSL, DUSP5, GCNT3, PALLD, PMP22, CD83, AZGP1, H2BC5, HMOX1, PDLIM1, MGLL, RBMS1, ISLR, CD40, BRD4, FAM30A, MSN, COL4A1, PUF60, STAT6, IGF2R,
KLF6, IL36G, CXCL13, CDKN1A, TARS1, RHOF, FSCN1, ARHGEF18, HSPA2, CELF2, SLC7A5, IGFBP4, MIA, FNBP1, GAL, YARS1, ADAR, ATF4, HERC5, SQSTM1, AQP3, LRRFIP1, SNRNP70, TM4SF1, MOCOS,
TGFBI, TPM4, OAS2, SPTBN1, RABGGTB, STK26, WARS1, SWAP70, HSD17B6, MYO1E, RBPMS, HLA-C, HSPA5, CD55, ANKRD11, ABCA8, FOSL1, ADH1B, EIF6, HSPA9, S100A2, TAGLN, PRAME, SPRR1A, PELI1,
ARAP2, SCEL, ANXA1, STC2, PPFIA1, PARD3, FBLN5, GRN, ITPKB, FBLN2, APOBEC3A, S100A9, CP, CXCL6, ADM, DCLK1, MAN2A1, SERPINB1, CCN2, ALDH1A3, RBM26, MLXIP, TCIM, USP36, ACTN4,
SDCBP, CASP7, IL32, HOMER3, RELB, TRIB3, TNFRSF10B, SPRR3, IRF7, TFG, ATF3, ZNF638, CCL4, KLHL24, FGB, CRCT1, FAM222B, PDE4B, ENTREP1, TENT5A, POLR2D, MACF1, IFI6, IFIT1, SCGB2A2,
SPRR2B, PNISR, DAAM2, IGFBP6, BAG3, TIMP3, MMP1, SLC18A1, FKBP11, RRAD, LAMA2, AHSA1, TNC, CHD4, ADRB2, GPM6B, C1S, SAT1, MLLT11, P2RX5, P4HA2, MARCKS, PRSS23, PSAT1

Decreased expression (249):
TM9SF3, SYNGR3, GAPDH, TFF3, AKR7A2, FGFR3, LYZ, ID1, TMT1A, GSTM3, PCP4, NUSAP1, NMU, FCER1A, MSLN, CLU, CST3, RPA3, DCXR, AKR7A3, ANO10, ADAM9, SLC3A1, PTPRN2, THYN1,
DEFA5, E2F2, NCAPD3, FOXF1, TXNDC9, SELENOP, COQ8A, TXNIP, IDH2, WASHC3, RTN1, TMEM14B, TRPS1, ADAMDEC1, H2AC25, PHTF2, TIMM22, COX7B, ARL3, ARG2, OLFM4, IGFBP5, ERLIN2, CLCA1, RDH11,
SNHG32, CADM1, TOB1, DIRAS3, CENPU, DEGS1, LGALS3, PDCD4, PLEKHF2, EPHB2, AOC1, HS3ST3A1, CDS1, CHN2, SLC37A4, HADHA, SCNN1A, VDAC3, DEFA6, DCK, RCN2, GALNT3, IMPA2, MAD2L1, NRGN,
CPVL, PRKAR2B, TMEM106C, DEK, BLNK, CCNE2, COMMD8, COPS4, SKIC8, GLB1L2, HELLS, CLEC10A, PTTG1, H2AX, ACAT2, PKP4, ARL6IP1, PCLAF, NQO1, KIF11, CCNB2, POLE2, CD9, TIMM8B, PCCA,
RRM2, EPCAM, NIPSNAP2, HMGB2, GPM6A, CDKN3, SNRPG, DYNLRB1, CRLF1, WNT5A, CDH1, ASF1A, ECI2, UQCR10, CHI3L1, BAMBI, TMEM168, LSM2, EXPH5, CEBPA, ITGB3BP, DMBT1, DCPS, TMEM165, DDHD2,
HBB, CRIP2, RPS4Y1, SEC23A, RBX1, SST, CCNF, SLC26A2, VRK1, CD4, GATA6, TNNT1, TMEM14A, RPS25, KRT20, TMED3, PCYOX1L, TMEM106B, TWSG1, PFDN5, TCEAL1, EVI2A, BCAS1, REG3A, TNKS2,
MYCL, ATP5MG, TKTL1, PRC1, RACGAP1, ADAM28, SLC25A11, RPS5, SERPINA1, EEF1E1, NUCKS1, NDRG3, TRAPPC4, PEX11A, CAPZA2, NDUFB8, PEG3, CETN2, SSX2IP, GAD1, NR2F2, CYP1B1, BIRC5, HIGD1A, MYBL1,
COXFA4, COLGALT2, KLRB1, OLFM1, HBD, NTS, TRIM8, PPA2, LRRC17, KRCC1, GPSM2, ZNF652, ATF1, HMGB3, PLN, TBL1XR1, ITGAE, TRAPPC2L, TAF15, TMEM38B, ING3, MAT2B, CSF3R, CDC14B, HMBS,
FAM162A, SSBP2, SPAG16, TP53TG1, LMNB1, LGALS4, JCHAIN, PRDX2, FNTA, GLOD4, CD2, XK, FBXO5, COQ2, GINS1, KCND3, ASH2L, SUCLG2, NEK2, PCSK1, PID1, FAM149A, MANSC1, NDUFB1, SLC2A4RG,
GPX2, GCA, SNRNP25, CEP55, BPIFA1, EAPP, SLC14A1, PDE4D, AASDHPPT, GGH, TCF21, CLIC1, PLA2G12A, ARHGAP5, PFDN4, IL1R1, FABP6, GLUD1, RAB20, MINPP1, TSPYL1, CTNND1, NR2F1, IFT52
